Neratinib (maleate)_MIA PaCa-2
Homo sapiens, Harmonizome dataset Tahoe Therapeutics Tahoe 100M Perturbation Atlas

Neratinib (maleate) perturbation in MIA PaCa-2 cell line (Tahoe Therapeutics)

Set type: drug perturbation
Association: gene-drug perturbation associations by differential expression of gene following drug perturbation
Measurement: gene expression by RNA-seq

Increased expression (100):
TXNRD1, EZR, DST, PSD3, PODXL, SCD, UAP1, EEF2, POTEF, MACF1, HSP90AA1, ASAP2, SMURF2, HSP90AB1, RAB27B, ITGB1, RAPH1, AHNAK, KLF6, GPRC5A, DYNC1H1, ASAP1, ATP2B4, RAI1, ERRFI1,
RPS18, RTN4, IMMP2L, FLNB, TPM4, MYH9, EMP1, DPYSL2, UBC, AHNAK2, TPM3, KRT18, PCBP2, EREG, BCAR3, HMGA1, CSNK1A1, PYGB, PRELID2, ENO1, LDHA, LOXL2, ANXA2, S100A6, BNIP3L,
EIF4G1, RGS4, SPAG9, MYOF, CAPN2, FERMT1, ZBTB38, TRIO, CAPRIN2, GARS1, PHLDA1, PLK2, HSPA9, FMNL2, ITPR3, PKM, DNAJC5, NPM1, PLEC, JUN, S100A11, YWHAZ, CDCP1, NIBAN2, SERPINE1,
RAP2B, FER, EIF4G2, BIRC3, PYGL, RPL3, VIM, HOOK2, KRT8, CFAP299, NFE2L1, KPNA4, NAV1, DNAJB6, APP, DARS1, ZFP36L1, JMJD1C, GCLM, PGK1, SRRM2, CMIP, PRKAG2, IQGAP1, ARHGEF2

Decreased expression (100):
NFAT5, GAPDH, SEMA3A, IL1RAPL1, TP63, PTMA, RASSF8, MT2A, RPL35A, ZDHHC14, HLA-B, DLG1, EHBP1, SEMA3C, RIGI, TPT1, GCNT2, SRGN, IFIH1, WSB1, SOD2, TNS3, CD44, GBE1, STAT1,
RPL23, ZC3HAV1, HSP90B1, PTK2, IFIT2, TMSB4X, SERPINA3, DPH6, ZMYND8, HIVEP3, EFNA5, DDX60L, DPYD, KMT2E, KHDRBS1, MT1X, TMSB10, SP100, PTP4A2, TANC2, NR2F1, HSPA5, SMCHD1, RPS6, ZNF292,
PIAS2, PMP22, RPS19, RPL26, MT1E, WARS1, TRA2A, LOC102724023, VCL, FNDC3B, MCTP1, PLSCR1, RPL31, RPL34, CADM2, LRRC49, PARP14, RPL36, SMC4, ARL4C, NUCKS1, DENND5B, LRP1B, INTS6, ASH1L,
EPB41, TBL1XR1, ANGPTL4, RPS24, TTC3, BRINP3, NAMPT, PGAP1, RPS29, GPAT3, BMERB1, PNISR, RPL9, COL5A2, ETV6, ANKHD1, TOP2A, PTPN1, OAS2, ARHGAP5, XAF1, ARID4B, STK17A, RPL12, NAP1L1
